Organism: Homo sapiens
Source: Enrichr library L1000 Kinase and GPCR Perturbations
Set type: genes differentially expressed after knockdown, knockout, mutation or overexpression of the named gene
Resource: https://clue.io/

Up-regulated or higher (300):
AAMDC, AARS1, ABCD1, ACSM1, ACTA2, ADSL, AGAP2, ALAD, ARMC1, ARR3, ARSD, ASIC3, ATAD5, ATP2B3, ATXN10, BAG6, BBS7, BLK, BRAF, C10orf95, C1orf56, CA14, CACNB4, CAPN10, CARD9,
CARHSP1, CCDC59, CCDC69, CCDC70, CCZ1B, CD180, CD300A, CDC40, CEACAM4, CEMP1, CENPA, CEP162, CEP250, CFAP46, CHAT, CIITA, CLK3, CLUH, CNTRL, CORT, CPN2, CPSF4, CRYGC, CYTIP, DBH,
DELEC1, DENND4B, DFFB, DGKE, DHX30, DLGAP1, DLX5, DNAH2, DRD1, DTNB, DTX2P1-UPK3BP1-PMS2P11, EDN2, EFCAB11, EIF2AK2, EIF4A2, ELP6, ETV6, EVI5, FABP1, FAM13C, FAM86C1P, FAM90A1, FBXL4, FBXL6, FBXL8,
FES, FGFR2, FKBP1B, FSCN2, GABRR1, GABRR2, GALNT8, GDF15, GEMIN2, GFRA3, GGTLC2, GJA9, GLRA1, GNAI1, GOLGA8A, GOLGA8B, GPR173, GPR39, GRIA1, GRM4, GRM8, H2AC4, H3C2, H4C2, HCRTR1,
HES2, HNRNPA1, HOXA6, HOXA7, HOXD1, HOXD3, HRC, HS2ST1, HSPA12A, IBTK, IFNA17, IL4, IMPG2, INPP4A, IRF4, KAT8, KCNIP2, KCNMB3, KLF3, KLHDC2, KLK7, KPNA3, LIG1, LILRA1, LILRA5,
LMAN1L, LOC100131532, LOC100287590, LOC100294145, LOC339290, LRAT, LRP5, MAP2K5, MAP3K13, MAPK4, MAST3, MC2R, MED28, MGAT3, MGAT5, MIR600HG, MIR622, MIS12, MKI67, MNS1, MOS, MPO, MRPL16, MRPL39, MRPL44,
MRPL58, MRPS12, MRPS18C, MRPS7, MSH6, MTSS2, MYBPC3, MYOM2, MYT1L, NBR2, NCAN, NEIL1, NFIX, NFKBIL1, NGLY1, NOP16, NR2F6, NSA2, NUDT3, NUP62, ONECUT2, OR1F2P, OR2S2, OR2W1, OR7E19P,
PACS1, PAK1, PARPBP, PATZ1, PCBD1, PCNP, PDCD6, PDE6B, PDPK1, PEX16, PFKFB1, PHF20, PHOX2A, PIDD1, PIGL, PISD, PJA1, PLAC4, PLD3, POU3F3, PPARA, PPIE, PPIL6, PPP1R14D, PRR5L,
PSG6, PTEN, PTGDR, PTGS2, PTTG2, PYROXD1, QTGAL, RAB6A, RABEP1, RAD50, RALGAPA1, RAN, RBBP9, RBM22, RGS14, RIDA, RNF138, RNF32, RPL3L, RPL6, S1PR1, SARDH, SCN10A, SCN1A, SCN7A,
SERHL2, SH2D3C, SHH, SIKE1, SIRT5, SLC12A5, SLC1A6, SLC25A10, SLC5A5, SLC6A11, SLC6A9, SLC7A4, SLC9A2, SMG7-AS1, SNHG20, SNTB2, SNX29P2, SPATA1, ST8SIA5, SYNPO2L, TAF4B, TBC1D22B, TBCE, TCOF1, TESPA1,
THAP1, THEM6, THOC1, TIMM22, TIMM50, TLR6, TMED5, TMEM254, TNFSF11, TNFSF15, TNP2, TOE1, TOMM40, TOR3A, TRAIP, TRMT1L, TSHZ2, TWSG1, TXLNG, TXNDC15, TXNL4B, UBE2O, UBTF, UCP1, UGDH,
UGT2B4, ULK2, USP21, UTP25, VAX2, VDAC1, VGF, VWA7, WDR19, WNT1, WNT11, WT1-AS, ZC2HC1C, ZFP2, ZFP30, ZNF140, ZNF41, ZNF460, ZNF484, ZNF493, ZNF550, ZNF613, ZNF771, ZNF813, ZNF814

Down-regulated or lower (300):
BCL2, CEP170B, SEC24C, CFAP410, ATP2A2, ADGRD2, SCTR, GPKOW, IL5, H2BC3, DTNA, CSNK1E, RAD51C, DENND4C, PXMP2, MRC2, RNF24, UFD1, PSMD2, RNH1, CHRNB3, FUT4, AMOT, HNRNPA3P1, IFNA8,
TUBB2A, COMMD9, TPSD1, ANKS1B, AKIRIN2-AS1, SEPTIN2, CNPY4, KLHL36, SNRNP200, SLIT1, MATK, SPOCK2, AKAP4, NME3, AP5Z1, PHLDA2, BAZ2A, LGALS9, DNAJC11, SRF, AOC2, GPR31, FCN3, KLHL4, POLR2J,
STS, ACRV1, MPPED1, SETBP1, GFRA1, DERL2, OGT, CCDC82, COX8A, RRP8, CYB561D2, HERC6, OGDH, ADAM19, FOXRED2, TBKBP1, PDE1A, EDC4, ADAM2, KCNJ5, MSL2, PGPEP1, FAAP100, SFTPA2, HPSE2,
HNRNPM, ANKZF1, ZMIZ1, CEND1, NUP98, SDK2, TSPOAP1, ZBP1, HERC1, TEF, SEMA7A, RAB27A, ACIN1, PRKCB, ZFHX2, NEDD8, IRF3, SGSH, SEC61B, JPT2, ABHD17A, TNFSF18, SOX15, SP2, SCFD1,
UBASH3A, DR1, LINC01565, TGM3, MTCH1, FKBP6, TRIM48, GOLGA4, TBC1D17, KPLCE, ARHGAP1, TMEM248, PHF1, EXOC2, POLR3B, TGFBR1, GPR45, PCSK5, DYM, HIC1, UCKL1, OR2F2, FOXO3, BTD, SNAPC3,
VPS39, HINFP, PANK4, RCE1, PIP5K1A, URM1, RPS3, UBXN4, GUCA1B, CORO7, MRPS18A, HAP1, WDR44, RPN1, SLC30A5, CIC, CERNA1, UTP18, RIPOR1, PIP5K1C, EXOC7, TBX4, SQSTM1, STUB1, CACNA1H,
ARFGAP1, FAF1, PPP2R1B, SUCLG2, ATF7, H2AC15, ATG4B, PSD, CAPZB, POU6F1, TJP1, EMX1, TTI2, FXYD5, PMF1, P3H1, LCAT, ZNF706, CASR, SZRD1, DNAJB12, EPN1, LEPR, ACP5, ELOVL1,
HIPK2, FASTK, MBL1P, RFPL3S, MTNR1B, RNF122, CHST10, GP1BB, ZHX3, TPPP, RPL37, TK2, CSF2, MTF1, SHBG, CISD1, COQ9, LMAN2, BBS9, EIF2B4, SERPINB6, TLL2, LGI2, TRGV5, EZH1,
ATP2B4, SLC4A7, FGL1, NSFL1C, NR2F1, SLC25A31, CCDC88A, DNM1, PPP1R13L, GPATCH4, NSD3, CX3CL1, ENOSF1, ZFAND3, MRPL3, ELAVL3, ACKR5, EIF3J, NALF1, APEH, SLC33A1, INKA2, ARSB, NUBP2, RCBTB1,
TFEC, MTX2, KSR1, LILRA2, GJC2, PPP2R2D, DUX1, SLC25A30, VPS28, KDM7A, MEF2D, FURIN, ADAM30, KPNA4, PDE12, CORO1B, AQP2, TNXB, FPR2, CMTR1, EPCAM, ASL, RBM5, OCRL, GTF2E2,
DRD3, HIP1R, STOML1, CCKBR, QSER1, CSTF1, PDE4D, PDS5B, SUPT20H, TAOK2, TUBGCP4, GORASP2, CD1A, SKAP2, MAGEA5P, ZNF8, TEX12, PGR, HUS1, CLDN9, RAPSN, CDC25A, PKP3, COMMD3, ALPK3,
NFKBIB, DOCK9, IMPA2, FLJ42627, ITGAE, RTF1, ELAVL2, ATAT1, LOC79999, AGTR2, PITX1, DCTD, ARF3, TOLLIP, CELF3, PSMD9, GPR162, CDK17, OR3A3, RBM19, SCGB1D2, MOSPD3, GPN1, RHBDD3, PLD2

Set: CDKL4 knockdown 96h HEPG2
